Gene list: Uridine_A-172
Species: Homo sapiens
Database: Harmonizome dataset Tahoe Therapeutics Tahoe 100M Perturbation Atlas
Description: Uridine perturbation in A-172 cell line (Tahoe Therapeutics)
Set type: drug perturbation
Association: gene-drug perturbation associations by differential expression of gene following drug perturbation
Measurement: gene expression by RNA-seq

Increased expression (100):
AKAP12, FBN1, SPARC, MYH9, COL3A1, ABCA1, SPTBN1, PLOD2, APP, DCBLD2, STC1, TNIP1, HSP90AB1, TMSB4X, FLNB, NFE2L1, CALR, PRSS23, LOXL2, SEPTIN9, AHNAK, VIM, BNIP3L, EIF1, ITGB1,
DST, LMNA, MT2A, MSN, CD44, COL1A2, HSP90B1, PGK1, ERRFI1, TRIO, B2M, COL5A2, KCNMA1, CALM2, THBS2, ATP1B1, NUCKS1, SFTPA2, CALM1, LAMC1, PTMA, NAV2, EIF2AK2, PRRC2C, MB21D2,
STAT1, PLAT, CANX, YWHAE, TXNIP, IGF2R, CTSB, OPTN, SPTAN1, BACE2, CALU, KLF7, UBC, GLG1, AP2B1, SMYD3, HNRNPH1, TM4SF1, FSTL1, ARHGEF10, DSPP, HUWE1, PSD3, SLC44A1, SERPINE2,
PRELID2, MACF1, ELL2, NUMA1, ANKRD36, CSTB, DYNC1H1, DLG1, PABPC1, PFKP, OGA, AHNAK2, TPI1, TPM3, MAP4, IGF2BP3, SBF2, ANO6, HOOK3, ZBTB41, GNAI3, PPFIA4, DSCAM, SDC4, ACBD3

Decreased expression (100):
POTEF, KCNQ5, LOX, PODXL, MAP1B, ADAMTS6, RAB7A, EGFR, P4HB, FN1, SUCNR1, PHLDA1, CDH13, SAMD9, FNDC3B, SDK1, MEIS2, TAGLN2, HSPB1, BSG, PPDPF, DCLK2, LAMA5, TMSB10, PRRX1,
ASCC3, FOSL1, SP100, PACS1, RBMS3, ZFP36L1, EIF4G2, L1CAM, TPM4, MNT, IARS1, TCF12, ITGA5, FBXO11, MEF2D, PLXNA3, SLCO1B3-SLCO1B7, SLCO4A1, SORBS2, FTH1, MYADM, BCAR1, MTSS2, BHLHE40, VEGFC,
CCSER2, PLXNA2, SRPK2, CLINT1, WAC, RPL28, TCERG1, PARD3, IL7R, DKK1, RPS6, COL6A1, MSI2, PER1, SON, HSP90AA1, STT3B, TAOK1, ZBTB43, UBE2D3, QKI, ISG15, DDR2, TANC2, DDX17,
PHLDB2, GDF15, LARP1, NHERF1, DIRAS3, IRF1, AGAP1, PDGFB, MAML1, UBE2E2, MEMO1, PEAK1, RPL9, CITED2, HELZ, GNG12, TPST1, ZMIZ2, NEK7, NOTCH1, UBXN4, JMY, HLCS, WDR43, CAPNS1
